MELK knockdown 96h HT29
Homo sapiens, Enrichr library L1000 Kinase and GPCR Perturbations

Set type: genes differentially expressed after knockdown, knockout, mutation or overexpression of the named gene
Resource: https://clue.io/

Up-regulated or higher (300):
ZNF84, DOK3, C1orf35, MAPKAPK5-AS1, CRYGB, RBFA, SLC35E2B, SSX5, DLGAP4, PES1, DLG2, ADARB2, TRIM15, GIPR, ZHX3, KCNC2, TCF3, ADAM18, KDM8, ASMTL-AS1, GP9, DPYSL4, PCDHGA11, MRPS18C, RENBP,
USP22, SSTR5, SOX1, CRACDL, EPM2A, ZNF343, OR7E24, RECQL5, CD40LG, MEGF6, HES2, SERPINA3, ZNF287, ALDOC, TEX12, TRPC5, FSTL4, TMOD2, LINC00474, P2RX2, CIRSR, SNRNP200, HOXD9, PRKAR1B, ATG13,
TEX41, NF2, PRX, PRY, DYRK1B, FKBP4, TTI1, RORB, HRH2, CA5B, SLC25A30, FBXW4P1, GRIP2, CRYBA1, HNF4A, LLPH, GAD2, NEU2, PSG11, PPBPP2, SCNN1D, RARS2, CIAO3, MATN4, ZNF771,
MPPED1, POLL, TRBV10-2, LCOR, CBX8, HTR1A, POLR2A, LOC100288594, ZSWIM1, FSCN2, PPARA, PDK2, ZNF202, DCAKD, PDCD11, ANKS1B, IL17A, GUCY1A2, B3GAT1, ZNF3, MBL1P, FLJ11292, KIAA1614, RPL7, MAP2K5,
MMP24, IRGC, WNT6, WRNIP1, RBM17, CDK5R1, SIRT5, PIGL, TCOF1, SAA3P, PSG1, ZFP64, DGKQ, AGGF1, SNAP25, GPR25, YIPF3, PRDM11, TNR, R3HDM1, RGS12, KCNJ10, LOC100294145, PHF20, CHRND,
MGAT3, RAD52, RNF208, SHH, IGHG1, MAMLD1, ELP6, DHX34, QPCTL, INO80D, AP4E1, RNLS, HLA-DRB4, XYLB, GRIN1, PAX7, CCR8, EMX1, CYP2R1, AVPR1A, DDX24, ZNF337, CUL9, H2BC15, EXOG,
ZNF354A, ATF7, FOXRED2, PDZD7, NTRK3, MASP2, TECTA, TCF20, JAK3, MAU2, FLJ20712, THAP9, DMC1, SARDH, PRLH, SLC18A3, PCDHA2, ESS2, CEP63, TLL2, VWA7, FOXL1, PIAS2, ATP2B3, PURG,
CCL16, DDX31, TBX6, MGAT5, CLEC4E, SLCO1A2, TDRD3, KDM4B, KIF25-AS1, ZNF484, TRPV4, ULK4, ACOXL, OSBP2, DCAF8, NLE1, GPR173, ERICH1, LOC100506571, AMELX, TUB, CCDC40, JPH2, TRAF3, TRAPPC6A,
TOP3B, PCDH11X, GAPDHS, MPL, RAVER2, LOC100131825, SCARB1, DOCK5, PRKCG, ADAM5, KLHL25, FAM120C, ZNF335, RGS6, EPS15L1, ETAA1, KLF12, RAP1GAP, RNF123, SIM2, TRMU, ADM2, SRC, MAGEB3, NKAPD1,
CTIF, FBXO41, RNF185, USP53, ADAM22, SPAG11A, SRRD, SLC6A7, SBF1, SIK2, CDH20, FBXW4, LPAL2, BTN2A3P, KLHL35, CAPN10, SFI1, OCLM, INTS15, RFX1, DLGAP1, IRF2BP1, ADRA1A, CCDC85C, GP6,
LY6G6E, ZSCAN2, KCNAB1, PAX1, SGCA, RBBP9, KCNJ9, C5AR2, CROCC, TBX1, GJA9, FLJ11710, GPX5, SORCS3, MYF5, POU6F1, HPS1, LOC399904, PEX16, HS3ST3B1, MYBBP1A, RAG2, SLC26A1, FGF21, SURF1,
DLGAP2, GRIA1, GRM5, MSANTD2, WIZ, LOC100131510, ZNF460, CEP250, CPLANE2, ZNF324B, PDX1, PLA2G2E, RRS1, SH2D3C, CEP135, HUWE1, CACNA1I, GID4, FKBP8, KCNJ14, CACNG4, PRDM16, LINC00588, JMJD4, PRDM8

Down-regulated or lower (299):
HOXA2 PHTF2 MTNR1B CEP162 DHX57 GGA2 MTX2 SLC22A13 RNF38 CCZ1 COL4A3 PCDHA5 MAP3K13 UNC93A SMIM14 FBXO24 OR7A17 FOXJ1 TIMP1 INSL3 SOS2 ID2B TRMT112 MR1 SMC2
PRRG4 CHRNA6 SOCS5 UBAP1 NKX6-1 LRRN2 RPS4X SLC33A1 TUBA4B VPS26C N4BP2L2-IT2 CFAP45 GH2 AMHR2 AMELY PCBD1 FOXE3 AR NDUFA1 HMG20B CYLC2 OCRL MYO7A DCLK2 DCTN3
RUNX2 GMPR2 FZR1 RPL9 GNAI3 TPT1P8 GPR37L1 SPRED2 ADAM20 RIBC2 RAB3D MYO3A CNTLN MRPS16 BLTP3B USP49 STMN3 ZNRF4 MRPL49 ARNT RPS18 CEP152 ZNF41 RPL27 DHRS12
NALF2 ST7L PTPN12 ART3 STMN1 KLK15 TEP1 N4BP3 RPLP0 UTF1 SPATA6L NDST4 TTLL3 TEDAR GHRHR OR2J3 MYCNOS DZANK1 SEC24D RAB3GAP2 MAK FSHB TOR1AIP1 CATSPERB KRTAP1-3
HIPK3 CLDN9 KLHL20 AZGP1P1 SOCS6 RAD51 STRN C1GALT1C1 YME1L1 PIGO NEDD8 NIN FEN1 DST CMA1 APAF1 DDOST PTPRJ MORC3 TAS2R13 NXT2 PRLR GNL3LP1 RAB8B FEV
TNK1 NPPA TMX1 ATP2C1 PFKFB2 NUP205 BCAP29 SPRY4 TRPC3 ULBP1 RRH BRF1 HNRNPA3P1 TYMS ITSN2 GPR45 SHPK OR5I1 AKAP5 CCDC134 DENND4C RPL7A COL19A1 GFRA3 TRIM62
STYK1 TK2 RGP1 MCM9 VENTXP1 FNDC8 RPS10 TINF2 BCO1 HCFC2 PLEKHH3 TACR1 KRT18 BMP3 UBE2L3 PHF2 NCOA3 MS4A2 CD160 RAB40C PIK3C2G TP53BP1 PSMB5 LDHC PIK3CG
NFX1 CDK1 OR3A2 CDK7 PHTF1 DNAAF8 MPC2 LAMA1 TAAR3P OSBPL10 RALGAPA1 NUP155 NACA2 BPY2 ARR3 KIR3DX1 RANBP17 ZNF280A OTULINL IDI2-AS1 CCL27 GTF2A2 STOML1 EPB41L4A CDKAL1
PGRMC1 RPS29 MMP27 OAZ3 RPS23 MAP2K4 MRPL35 KRTAP4-7 HSD17B10 KCNQ1DN PLK4 PSMD5 MFSD6 RPL32 PUF60 HSPA14 SERPINB10 RERE PAQR4 SLC6A2 SP1 GABRG3 SMC4 CDC20 ZNF613
NAA40 B3GALT1 PLAA CADPS LTN1 MLLT10 SLC15A1 QRICH1 EVI5 RPL41 ADGB RPLP1 PCNA MINDY2 MAN1A2 CDKL5 ESR1 ITGB1BP1 CYCS RPL13P5 NDUFB6 GCNT2 FSTL1 SLC18A1 ALLC
NPAP1 CDC42EP2 PDE3A ITGAE FASLG CLTA MIA2 MELK TTC21B KIF4A SMO ATP1B1 TAS2R7 ARID3B KCNK7 ZBTB7C KIDINS220 VPS13D SPDEF PCYT1A SEC14L4 SOX14 HSPA8 LHCGR KCNC4
EYA4 TSGA10 EXOC6B FAM149B1 RPS3A LOC400084 ZMYND10 KRT32 AGFG1 PTH LSM14A RPL30 HLA-DOA SLC35A1 SENP5 POFUT2 PTPN22 BOK APPBP2 HSD3B1 AOC2 MYH15 TPT1 SOCS3
